Organism: Homo sapiens
Source: Enrichr library RNAseq Automatic GEO Signatures Human
Set type: genes differentially expressed between conditions of a GEO RNA-seq study

Up-regulated or higher (250):
SKIL, SOCS1, IGF2BP1, RFX3, AXL, KIAA1958, MBTPS2, NUTM2B, PIK3CB, TNF, SMNDC1, BRPF3, IFI6, WWP1, PARP9, MKI67, PDE3A, NFKB2, UBN2, SOS1, CDC42EP3, AFDN, KDM7A, ZNF507, CUX1,
MEF2A, NF1, HMOX1, SMG7, PTPN14, NIPBL, SAMD9L, NFAT5, AQP1, TRIB1, POLR2A, KLF6, TBC1D3I, TLK1, APOL6, PPP3CA, BICD1, MYO6, PIM1, PDS5B, KIF1B, H1-6, CD44, RTL9, STX16,
BMPR2, GLCCI1, OAS2, CAMK1D, PPTC7, SLC6A6, MAP1LC3B, LPP, AFF4, TSC22D3, RMI1, CCNYL1, TAB2, THBD, GEM, SUZ12, HEG1, RGS1, JUN, FRY, PTPN12, FOSB, SMOX, ABL2, NCOA7,
TMEM131, LMNA, PITPNB, PGRMC2, SERPINE1, ARHGEF3, SGK1, RNF24, KLF10, KSR1, XYLT1, CH507-9B2.1, ETV5, C18orf54, HELZ2, HIVEP1, CCDC6, TET2, ATOSA, RELB, ZC3H7A, SMG1P1, TACC1, PDGFA, PPP2R5E,
CD109, OAS1, AL513122.1, TSHZ3, CNOT6L, TGFBR1, RARG, KMT2E, ELK3, AGO2, ADM2, SIK3, ATF7IP, TOP1, ABCA1, PSAT1, SEMA7A, CAMKV, KMT2A, MARCHF6, DUSP8, RPS6KA2, ALDH1L2, AC009950.1, MAML2,
ULBP1, AEBP2, IFIT2, EIF2AK2, BTG2, INKA2, PPP1R15A, NEK6, REV3L, EPSTI1, TNFAIP3, PUM2, ATF3, IL4I1, FBXO11, IRF7, IL7R, KMT2C, SON, IFI16, WDFY3, TSLIG3B, KPNA3, IFI44, UBXN7,
FYN, RP11-438J1.1, USP14, RP11-611O2.3, CSPG4, H1-0, GATAD2B, TRAC, ZNF652, INO80D, IFIT1, ANKRD18B, THBS1, MMP14, PTP4A1, IER5L, RP11-500M8.7, RHOB, PRICKLE2, GAS7, PPP3CB, SLC37A2, SLFN5, RAP1A, OGA,
FAT1, HIVEP3, TRRAP, CXCL11, TNFRSF10D, KIAA0513, NFE2L2, KIFC3, HOOK3, ETV6, GPM6A, LATS2, RUNX2, EGR2, CREB5, PURA, LRP12, NIBAN1, PSME4, USF3, SEC63, PHF10, AP000769.1, HIPK2, LCOR,
HIVEP2, AKAP11, OASL, OAS3, LFNG, SLC30A1, CDKN1A, QSER1, FMNL3, WNK1, BRAF, BMF, EP300, AIDA, RFX7, SLC6A9, SATB2, CPEB2, SPEN, TNRC6B, IFIT3, CXCL10, UBALD2, AHR, SAMD8,
CRIP2, AHNAK, PABIR2, UBQLN1, AC009022.1, MOB1B, IL10RA, VPS26A, CA13, PHLDA1, ETS1, SQSTM1, IRF9, FAM20C, EMP1, PAG1, CTH, ASXL2, PPP2R2A, TP53INP1, ADNP, DUSP16, NR4A3, POU2F2, HELZ

Down-regulated or lower (250):
RNF5 SLC25A39 TRAP1 VILL TIMM10B NMRAL1 FABP5 RP11-423H2.1 PPIH SLX1B CDK5RAP3 CAT POP1 TMEM97 NDUFB2 MAP2K6 SLC15A4 MT1X GCDH RRP9 NCBP2AS2 SDF2L1 CPVL MPZL1 CD300A
ADRB2 CENPV MTFP1 TIMM17A AL031664.1 PNN LRRC20 PRADC1 NOP16 NDUFS6 RP11-134F2.8 POLR1E TRIP13 DHCR24 SLC25A10 ALDH18A1 MVD RNF20 SLC39A11 PREB POLR2H MTFMT PFDN2 SLC16A9 GATD3
ODC1 LPCAT1 DDX19A MVK TIFA CIAPIN1 SCD PFDN6 ISY1 RRP1 MRPS17 UROS EEF1AKMT1 MS4A3 ACADSB BDH1 ANKMY2 AP000295.9 RRP7A MIF LAMP5 FANCE PRG2 CHEK2 DCTPP1
CALM3 U2AF2 S100A9 ABCB10 MSMO1 PPIG CA2 GCSHP5 PLD4 PGAP3 DDT MICOS13 FARSA LY75-CD302 MRPL16 NOP9 VKORC1 ATP5MC1 GNPDA1 PARP1 GPATCH4 GOLGA8O APH1A DHODH GRPEL1
HSPA8 FDFT1 MRPL28 ADISSP B4GALT2 ERP29 MS4A6A POLE3 PHB1 POLR1G CALR SLC17A9 ARLN CDCA7 CTD-2132N18.3 LAMTOR2 FOXRED1 DMAC1 RP11-717K11.2 FADS2 CAPNS1 PCYT2 NME1-NME2 PRMT7 HNRNPDL
TTC7A EBP IDI1 TOMM34 EEF2KMT HMOX2 UNG MFAP1 SYS1-DBNDD2 GSN TNFAIP8 MPI DEPTOR CHCHD7 ZNF512 NMB HMGCS1 EBNA1BP2 PYCR3 SHISA2 LSS GTF2H2C CTC-429P9.4 RNASE3 RPP21
ARFIP2 ARMC6 FUOM RPL22L1 SIGMAR1 CETN2 GLUL NUDT18 NUDT7 WDR46 UAP1 MMAB TCEA1P2 DDX54 INSIG1 RPL17-C18orf32 TREX1 RBM39 CRELD2 ZMYND19 LA16C-306E5.2 HSPE1 KBTBD11 OFD1 DYNLL1
TBC1D30 GUCD1 PODXL2 RP11-637O19.3 LDLR GM2A VARS2 ZNF395 HMGB1P5 DHCR7 ALDH1B1 PSME3IP1 AAMP MT2A BCAT2 PET100 CHCHD4 CHLSN USP28 FMC1-LUC7L2 PGM1 ADA CH507-9B2.3 FECH MPO
IVNS1ABP NUCLEOLIN ALDH4A1 SLC39A7 CEP152 AC090094.1 CLTCL1 HMGCR DBI PDIA4 LAS1L JPT1 RSAD1 NCAM2 WDR3 PTGES2 S100A8 RP11-507K12.1 MRPL24 PES1 PMPCA C9orf78 HSD17B4 SLC2A3P1 MOGS
SRSF5 FKBP4 ANXA2R PLAC8 LYZ TNFSF10 ACADS DBN1 ALDH1A3 SPR GINS2 TNFRSF19 ABC7-42404400C24.1 RP11-244H3.4 RPS10-NUDT3 NEU3 NAT9 MNDA AKAP7 RP13-685P2.7 SLC66A3 ING4 GLB1 ANP32A SQLE

Gene set: Myc-Dependent Amls Nr4A Receptors GSE124963 3
Study: GSE124963
